BRD-K72420232_-666_A375_6.0_h_10.0_um
Homo sapiens, Harmonizome dataset LINCS L1000 CMAP Signatures of Differentially Expressed Genes for Small Molecules

Set type: small molecule perturbation
Association: gene-small molecule associations by differential expression of gene following small molecule perturbation
Measurement: gene expression by L1000 assay

Increased expression (14):
- AGR2 (anterior gradient 2, protein disulphide isomerase family member)
- ARHGEF2 (Rho/Rac guanine nucleotide exchange factor 2)
- CPT1A (carnitine palmitoyltransferase 1A)
- DDIT4 (DNA damage inducible transcript 4)
- ENPP1 (ectonucleotide pyrophosphatase/phosphodiesterase 1)
- FHL1 (four and a half LIM domains 1)
- GRB10 (growth factor receptor bound protein 10)
- HAPLN1 (hyaluronan and proteoglycan link protein 1)
- HMOX1 (heme oxygenase 1)
- MYLK (myosin light chain kinase)
- NTRK2 (neurotrophic receptor tyrosine kinase 2)
- PCK2 (phosphoenolpyruvate carboxykinase 2, mitochondrial)
- PEG3 (paternally expressed 3)
- TXNIP (thioredoxin interacting protein)

Decreased expression (4):
CKAP4, LSM5, NETO2, RND3
